CPC006 HA1E 6H-niguldipine hydrochloride-10.0
Homo sapiens, Enrichr library LINCS L1000 Chem Pert

Set type: genes differentially expressed after treatment with a drug or compound
Resource: https://clue.io/

Up-regulated or higher (31):
- H1-10 (H1.10 linker histone)
- MNAT1 (MNAT1 component of CDK activating kinase)
- GET1 (guided entry of tail-anchored proteins factor 1)
- ARSL (arylsulfatase L)
- WIPI1 (WD repeat domain, phosphoinositide interacting 1)
- ARHGAP12 (Rho GTPase activating protein 12)
- EPOR (erythropoietin receptor)
- KCNN4 (potassium calcium-activated channel subfamily N member 4)
- CYP2W1 (cytochrome P450 family 2 subfamily W member 1)
- ATF4 (activating transcription factor 4)
- CDK4 (cyclin dependent kinase 4)
- DUSP3 (dual specificity phosphatase 3)
- DHRS12 (dehydrogenase/reductase 12)
- HSD17B11 (hydroxysteroid 17-beta dehydrogenase 11)
- COL1A1 (collagen type I alpha 1 chain)
- AGRN (agrin)
- ACTL7A (actin like 7A)
- PLS1 (plastin 1)
- BTF3P11 (basic transcription factor 3 pseudogene 11)
- AKR1A1 (aldo-keto reductase family 1 member A1)
- RFPL2 (ret finger protein like 2)
- AKIRIN2-AS1
- OR1D2 (olfactory receptor family 1 subfamily D member 2)
- AP3B1 (adaptor related protein complex 3 subunit beta 1)
- ADH5 (alcohol dehydrogenase 5 (class III), chi polypeptide)
- CD4 (CD4 molecule)
- CACYBP (calcyclin binding protein)
- DERA (deoxyribose-phosphate aldolase)
- DPT (dermatopontin)
- HESX1 (HESX homeobox 1)
- PTK2B (protein tyrosine kinase 2 beta)

Down-regulated or lower (10):
ARID5B ATXN10 GNAS ID3 ID4 ITSN1 PTPN21 STAT5B TSKU TSPAN3
